# Vinblastine-0.3 mg/kg in Saline-Rat-Heart-5d

Organism: Rattus norvegicus
Source: Enrichr library DrugMatrix
Set type: genes differentially expressed in rat or human cells and tissues after a compound
Resource: https://ntp.niehs.nih.gov/drugmatrix/

Up-regulated or higher (313):
Abcc1, Abcf1, Abi3bp, Acaa2, Acadl, Acads, Acss2, Adprhl1, Ak3, Akr1a1, Aldh3a1, Amfr, Anapc11, Anapc5, Ankmy2, Anxa1, Anxa5, Aoc3, Ap1s2, Apoe, Atp2b1, Atp5f1a, Atp5f1d, Bag3, Bckdhb,
Bola1, Bsg, Btf3, Bud31, Bzw2, C1qa, C1qb, C1qc, C1s, Capg, Carhsp1, Ccdc80, Ccl6, Ccni, Cd14, Cd63, Cebpd, Cidea, Ckm, Clic5, Clpx, Clu, Cnppd1, Col4a1, Col6a1,
Cops4, Cops9, Cotl1, Cox6a2, Cox7a2l, Cox8b, Cp, Cpd, Cpne3, Cpt1b, Cpt2, Cryab, Csrp3, Ctsd, Ctsf, Cuta, Cxcl12, Cyp2e1, Dcn, Ddc, Ddx27, Decr1, Dkk3, Dlc1, Dnpep,
Dpp7, Echs1, Eef1b2, Eef2, Eif4ebp1, Emc3, Eml2, Etf1, Etfb, Ezh1, Fam162a, Fam98a, Fcgrt, Fgl2, Fhl1, Fkbp5, Fundc1, Fxr2, Fzd5, Gabarap, Gbe1, Gda, Gmpr, Gpc1, Gpihbp1,
Gpnmb, Grpel1, Gsta3, Hadhb, Hcfc1r1, Hip1, Hipk2, Hmgn1, Hmox1, Hprt1, Hrc, Hspa4, Hspa5, Hspb6, Hspb7, Htra3, Ibsp, Idh3g, Igfbp6, Ikzf5, Immt, Ip6k1, Irf7, Itga7, Ivd,
Ivns1abp, Kcnk3, Kdelr1, Klc1, Klf15, Klf9, Lamb2, Lamp1, Lamtor2, Lamtor4, Laptm4b, Lcn2, Lcp1, Ldb3, Ldhb, Lgals3, Lgals3bp, Lgalsl, Lias, Lman1, LOC100910973, LOC690109, Lrg1, Lrp1, Lsp1,
Ltap1, Lyve1, Lyz2, Manf, Mavs, Mfge8, Mgp, Mgst1, Mrpl11, Mrpl16, Mrpl30, Mrpl9, Mrps23, Mxd4, Mybpc3, Mylk3, Napa, Ndufa3, Ndufaf8, Ndufb5, Ndufs7, Nfib, Nisch, Nit1, Nme2,
Nob1, Nol3, Nomo1, Nop53, Npc2, Npm1, Nrbp2, Nsmaf, Nupr1, Oas1k, Obscn, Optn, Pacsin3, Pbld1, Pccb, Pde4dip, Pdia3, Pdk1, Pdrg1, Penk, Pfdn5, Pklr, Plbd2, Plcd3, Plcg1,
Plec, Plin3, Plxnb1, Pmpca, Pnpla2, Postn, Ppfibp1, Ppp1r3c, Prdx2, Prodh1, Prpf6, Psenen, Psma5, Psma6, Psmc1, Psmc2, Psmc5, Psmd2, Psmd4, Ptp4a3, Pts, Pxmp2, Rab11a, Rab11b, Rab29,
Rack1, Ramp2, Rarres2, Rbp1, Retsat, Rnase4, Rnaset2, Rpl10, Rpl10a, Rpl12, Rpl23, Rpl32, Rpl39, Rpp14, Rps10, Rps19, Rps20, Rps6, Rpsa, Rrad, Rtl8a, S100a4, Samm50, Scn1b, Scn7a,
Scp2, Sdf4, Sdhb, Secisbp2l, Serf2, Serping1, Sesn1, Sf3b2, Slc4a1ap, Slc6a8, Sln, Snw1, Sod1, Son, Sparc, Spon1, Srrm2, Stat2, Stat3, Stmp1, Sts, Sult1a1, Swi5, Tagln2, Tbca,
Tcp1, Tgm2, Thbs4, Timp2, Tln1, Tmed9, Tmem176a, Tmem82, Tmt1a, Tnni3, Tnpo3, Tprg1l, Tpt1, Trap1, Trappc1, Trim28, Trim72, Tsc22d1, Ttc1, Tubb4b, Txn1, Txndc15, Tyrobp, Ube2b, Ube2g2,
Ubxn6, Use1, Usf2, Vamp5, Vwf, Wbp1l, Wbp2, Wdr18, Wdr45, Ybx1, Ypel3, Zfp36l1, Zfp541

Down-regulated or lower (286):
Mcee Pgam1 Chpt1 RT1-Da Csde1 Srsf11 Fbxw5 C20h6orf136 Usp14 Lage3 Col4a5 Plekhb2 Fem1b Rps15 Cycs LOC685548 Arl6ip5 Ccng1 Calm2 Ola1 Ehd4 Akt2 Cisd1 Trappc2 Pdlim3
Vps51 Ubl3 Rpl6 Hrg Hadh Vegfa Pgk1 Ndufb8 Irf9 Actn2 Rheb Myl3 Psme1 Acadm Gja1 Rab21 Wls Pcbp1 Chordc1 Banf1 Cxcl11 Hspe1 Uqcc2 Hspb3 Igfbp5
Atp1b1 Glod5 Luc7l2 Tpm4 Efnb3 Sub1 Pdp1 Kmt2b Park7 Dusp11 Miga2 St3gal5 Khk Nid2 Gclm S100a9 Tjp1 Tmem65 Ppif LOC120101643 Pdlim1 Tle5 Suclg1 Uqcrh Mpc1
Alad Ndfip1 Nlgn2 Rhoc Ywhah Cox5a Mmp15 Uqcrc2 Sorbs1 Abra Mims1 Slc25a4 Marchf6 Cd48 Pla2g5 Lrpprc Usp28 Ndrg4 Rcan2 Fhl2 Sms Gfm1 Popdc2 Cd74 RGD1561117
Tomm22 Nedd4 LOC120102456 Cav1 Atp5mc2 Ccdc141 Dsp Mgat3 Vdac2 Pck1 Tmem134 Jun Tmem50b Plpp7 Phb2 Dhrs7c Pyroxd2 Vps29 Ran Tmem41a Timm10 Sparcl1 Btbd1 Casq2 Atf3
Ndufb11 Cavin2 Mcrip2 Tspan12 Arhgap21 Hopx Hmga2 Kgd4 Rhoa Clcn1 Lmcd1 Txnip Akt1 Xirp1 Timm23 Dyrk2 Prkar1a Schip1 Sh3bgr Acot13 Krcc1 Apoo Mrps5 Nptxr C1qbp
Kcnt1 Chst10 Egln1 Prph Mrpl41 Nr0b2 Rps17 Tns1 Chchd3 Snn Etnk1 Inhbe Micos10 Rmnd5a Trak2 Papss1 Sorbs2 Cox10 Tigar Tmem14c Nek7 Idh3a Dnajc15 Bri3 Dlat
Ppp1r14c Tmcc2 Septin2 Mrps30 Cs Dennd5a Rnf128 Apln Cavin1 Ldhal1 Ndufs2 Mlip Ciao2b Snx3 Bpgm Ppp1r18 Flna Spink8 Iqsec2 Selenop Sypl1 Prdx1 Dpp4 Slain2 Golga7
Asic3 Phpt1 Gdi2 Nudt4 Btg2 Ndufv2 Atp5f1c Timm21 Enpep Tfrc Acta1 Msantd4 Pecr Pcsk7 Palm2akap2 Pgap6 Atp5mc3 Degs1 Acy1 Ngdn Itgb1 Fth1 Slc3a1 Ifrd1 Casq1
Myadm Lum Atp5po Mrpl18 Lgals1 Itgb1bp2 Alas1 Inha Sod2 Inpp5a Tpm1 Nptn Gadd45a Foxa3 Alas2 Tacr1 Sdhd Slc38a2 LOC366772 Hao2 Babam2 Ldha Pmm2 Ptcd3 Fkbp1a
Dstn Vdac3 Trak1 Slc25a3 Arf4 Pdk4 Ankrd10 Jade1 Mag Mtx2 Arid2 Faap24 Mdh2 Sert1 Dynlt3 Ogt Araf Rps11 Bola3 Dab2ip Fos Hacd1 Adora3 Auh Prkar2a
Atp5mc1 Sdcbp Timm17a Tmed2 Mtch2 Nrep Pln Adamts1 Mrps35 Tmem38a Depp1
